# BRD-K51498205

Organism: Homo sapiens
Source: Harmonizome dataset LINCS L1000 CMAP Chemical Perturbation Consensus Signatures
Set type: small molecule perturbation
Association: gene-small molecule associations by differential expression of gene following small molecule perturbation
Measurement: gene expression by L1000 assay

Increased expression (192):
RHO DCUN1D2 SCAF11 RPP38 C10orf95 STAP2 ATP5F1D UBE2D2 LIMK2 ENTREP2 SPARC PA2G4 PNOC FAM174C RBMS1 KAT6B FABP6 SNRPA USP13 LOXL3 MRPS18B RAB3B SQOR SRM TFDP1
MAB21L4 RNF126 FANCI LEPROT NTSR2 DHDDS ADISSP ZKSCAN1 RAB21 SLC27A3 MAMLD1 UBE2J1 TRAM2 MC4R PGBD5 VARS1 RALB LILRA3 TCF7L2 VIL1 SLC3A1 NPR1 DDOST DRD5 BPTF
MTUS2 CAPN11 PPRC1 NELFCD KCNK5 MYDGF CADPS CARD10 UPF2 DENND5B BORA SLC26A2 TNRC6B PDE6A LARP4B KLHL9 INTS13 UCKL1 CPN1 PDCD5 HELLS JUN DIDO1 GARRE1 CACNA1C
DYRK2 GFI1B SERPINI2 SLC2A1 CDK4 TRMT61A NDUFS7 IFFO1 RREB1 RNF31 BAZ2A PACC1 CNPY2 SREK1IP1 ASRGL1 EIF4B DFFA DNAAF8 CRHBP AVEN DYSF GYPC MSL1 RUSC2 HCG9
SLC17A6 VPS35 MGAT3 MLNR PMAIP1 BBOX1 BCL2L10 AJAP1 EVL MAST2 IL12A CAND1 SAXO6 PHF24 ZFAND3 CARM1 CCT2 SMARCE1 ADGRG1 ZNF446 MAPKAPK3 TGIF2 CLCN2 NT5DC2 NMUR1
EIF2B2 VDAC1 ADRM1 STX16 HSF1 VENTX SIGMAR1 NHERF4 XRCC3 CD200 CBARP WT1-AS OR2S2 DPPA4 DHX35 PITPNM1 TIMM13 SRSF6 CACTIN PAIP2B SHISAL1 CALML4 CYP2W1 KHSRP CDX1
CORT ELL LILRA1 KHDRBS2 PLSCR4 ZNF444 ZMYND8 POU2F2 SOX3 PCBP2 ADAMTSL3 KCNG2 LMTK1 ZFHX3 DEPDC5 CEP41 ADGRL2 ARMC7 GNB3 FAAP24 INTS11 STIMATE WASF3 MFAP5 CTDP1
TTPAL R3HDM4 HIF3A TIAM2 MRM1 THOP1 TMEM94 MIEF1 SLC35D1 GDPD5 NOTCH4 SMARCC2 CMAHP GMEB1 EVPL ZNF814 PACS1

Decreased expression (204):
BIRC3, ATP6V0A4, GAD1, HBB, CXCL2, SOD2, NTRK2, LGALS8, NAV2, KRT33B, MORC4, STXBP1, CRTAP, MKLN1, PDK3, ANKRD49, TMC5, CALCOCO2, CX3CL1, HLA-DMA, RAMP3, HLA-DRB6, ANO10, UGCG, MAGI2,
TOM1L1, HSPA4L, RNASE6, G3BP2, CCDC93, CSRP2, PIGA, FTL, SEC24B, UST, EFNB3, FCGBP, ALG6, ZPR1, SLC4A7, WNT16, ARL8B, CLEC3B, PAPPA2, VAMP4, ROBO1, CA11, SETMAR, MDK, VIPAS39,
C1QA, APLP2, GPRC5B, GOSR2, IRX5, DNAJC12, SEMA5A, ZNF468, ARHGEF9, PLEKHB2, UBE2D3, IL6, PJA1, TNFRSF9, ARHGEF5, RELB, ACKR1, VLDLR, MRTFB, CXCL8, ATP6V1F, HEY1, PTGES, TNFAIP3, STEAP4,
EGF, MYO6, LTF, BRINP2, HS3ST1, ADARB1, PTP4A1, AGFG1, CD34, RARRES1, FYN, GMFB, DCAF17, COLGALT2, ZNF862, AFF3, ME1, STK39, C5, SNX13, ACKR5, SEMA4F, MAN1C1, GPD2, LARP6,
KAZALD1, BZW1, RSAD1, WTAP, TSPO, SULT1C2, ICAM3, COX7A1, CLASP2, LCN2, RIMS2, AGA, DCLK1, DMBT1, HHAT, SLC35A3, MARCHF6, ARNT2, PAQR3, KRT38, ADCY3, PCOLCE, MPP3, ZNF606, MAN2B1,
NPC2, VPS26A, DERL2, MOCOS, GALR1, PYGO1, CTNS, LTB, CAND2, CPD, ICA1, ANKRD12, SEMA6D, DCTN5, NPTX1, KLHL12, OMG, EMP2, TRAK2, TMEM45A, NRN1, MAP2K6, LIN7A, FOXI1, SEPHS2,
ENOPH1, ZC3H12A, SELPLG, S100A13, HLA-DQB2, PEX7, IFNGR1, ALDH3B2, ANKRD40, RRN3, HPS4, ICAM1, EXD2, EN2, AIMP1, EIF4E, PRKACG, MEAF6, ZNF253, AP1G1, PSMB1, PLA1A, PHOX2A, METTL9, HSPB8,
LYPD3, GFPT2, HPGDS, SLC25A16, FZD7, CRY1, STUM, TRAT1, GGA2, PGK1, SLN, CD3D, CCDC7, TOP2B, EXT1, GCNT3, CPE, SVEP1, CFB, BRAF, VKORC1, ADGRL3, SCRN3, ALOX5AP, RRAGB,
S100A3, FHIT, STK32B, CCNB1IP1
